Organism: Homo sapiens
Source: Harmonizome dataset LINCS L1000 CMAP Signatures of Differentially Expressed Genes for Small Molecules
Set type: small molecule perturbation
Association: gene-small molecule associations by differential expression of gene following small molecule perturbation
Measurement: gene expression by L1000 assay

Increased expression (76):
1060P11.3, ALDH1A1, ANKRD10, BHLHE40, CCL5, CDKN1B, CITED2, CLEC2B, CSTA, CXCL11, CYP1A1, DDIT3, DDIT4, DNAJB9, DUSP4, ELF3, ENC1, EPHX1, FCGR2C, FZD7, GUSBP11, H1-2, HBP1, HERPUD1, HES1,
HLA-DQA1, HS2ST1, HSPA13, IER3, IGFBP2, IGHM, IGKV1-5, IGKV4-1, IGL, IGLJ3, IGLV2-23, INSIG1, IVNS1ABP, JMJD1C, JUN, KDM3A, KRT23, LGALS8, MEST, MYO10, NFIL3, NFKBIA, NIBAN1, NUCB2, NUPR1,
P2RX4, PNKP, PPP1R15A, RARRES1, RGS1, RGS2, RSRC2, SAT1, SCGB2A1, SCGB2A2, SCNN1A, SLC1A4, SOX4, SPRY1, STC2, TIPARP, TNFSF10, TRD, TRIB3, TRIM2, TSC22D3, TSKU, TUFT1, TXNIP, VEGFA,
WFDC2

Decreased expression (35):
ADD3, ATF5, B3GNT1, BAG3, CFD, CLIC4, CPE, CPT1A, CTBP1, CXCL12, CYBA, EIF5A, ETFB, EXOSC4, FABP5, HACD3, HMG20B, HOXC6, LTBP1, MAP7, MAT2A, MME, MREG, NME4, PTGDS,
RASA4, RPS27L, RRS1, SET, SLC39A4, SPINK1, SRC, SRPX, SRSF7, TSPYL5

Gene set: BRD-K62289640_-666_MCF7_6.0_h_10.0_um
